# Tegafur-175 mg/kg in Water-Rat-Bone marrow-5d

Organism: Rattus norvegicus
Source: Enrichr library DrugMatrix
Set type: genes differentially expressed in rat or human cells and tissues after a compound
Resource: https://ntp.niehs.nih.gov/drugmatrix/

Up-regulated or higher (297):
Fbl, Ccz1, C1qbp, Ypel3, C1qc, Cebpd, Net1, Emc10, Maf1, Lamtor4, C1qa, Ubl3, Gpsm3, Atg12, Rab11a, Tbca, Gmfg, Tcp1, Park7, Hopx, Prph, Npc2, Rgs2, Atp5f1a, Akap17a,
Rbm22, Glul, C1qb, Trappc1, Timm13, Stat3, Sptlc1, Pmpca, Usp5, Pts, Psmc2, C1h9orf85, Puf60, HIAT1, Uqcrh, Rab24, Son, Ubxn6, Mmp9, Zfp541, Immt, Prps1, Lamp1, S100a4, Etf1,
Ndufb8, Entpd4, Jak3, Rpl39, Fbxo7, Rassf4, Churc1, Gusb, Capg, Wdr1, L3mbtl2, Arl6ip5, Spc24, Cd2bp2, Rbm8a, Mrpl28, Il16, Ptpn6, Ccl6, Msrb1, Fancd2, Txn1, Tmed9, Arap1, Nsun2,
Arhgef3, Nup210, Rsl1d1, Hdgfl2, Ythdf1, Nme1, Rps6, Mrps12, Klf6, Snrnp40, Cxcl12, Gstp1, Strip1, Ndufa5, Smarcc1, Fen1, Cbll1, Slc40a1, Sdhb, Dnpep, Itm2c, Nap1l1, Aif1, Nup93, Pik3cd,
Macroh2a1, Bud31, Hmox1, Rps3a, Mrpl17, Rassf5, Rpl32, Tmem256, Ndufb7, Kank1, Ogfrl1, Tubb4b, Ybx3, Ap2m1, Cops4, Nomo1, Prr13, Ctsf, Eif3h, Ctla2a, H1f0, Brpf1, Bpgm, Rps15, Mogs,
Septin9, RT1-Da, Tmem14c, Gadd45a, Wdr83os, Rnf10, Rexo2, Mtarc2, Pitpnb, Auh, Smc5, Clns1a, Akr1a1, Trappc13, Minpp1, Glod5, Oas1k, Sae1, Ttc13, Fcna, Psmb10, Rps10, RGD1564906, Imp4, Polr2i,
Eef1b2, Lyl1, Rbm17, Mrps33, Lsm5, Bnip3l, Septin1, Laptm4b, Mknk1, Bri3, Coprs, Ube2j2, Stk10, Ccnd2, Prg2, Mgmt, Rfx7, Lgals3bp, Alad, Nudt16l1, Ctse, Maf, Slc48a1, Tpt1, Cic,
Selenbp1, Prc1, Snx5, Pus1, Sf3b2, Anp32e, Srsf5, Gars1, Atp6v0b, Eif2s1, Cox14, Nlgn2, Flna, Fcgrt, Rec114, Anapc11, Tyrobp, Sms, Pycr2, Psme4, Clic2, Fkbp5, Eif3g, Eif4g2, Ifngr1,
Per1, Diaph1, Gbe1, Psmd13, Tmem147, Pnp, Pum3, Sdf4, Zfand6, Isca1, LOC120101643, Pitpnm1, Cib1, Selenof, Psmb7, Ppie, Trappc2l, Rbbp7, Psma6, Adam15, Pop7, Hnrnpk, Tns1, Cdh1, Rsad2,
Atp5mc3, Fip1l1, Smap2, Phpt1, Prmt2ip, Adora3, Osgep, Pmvk, Cd74, Dhrs11, Arl2bp, Ehd1, Mrps7, Tpm2, Cmss1, Gata1, Plbd2, Shisa5, Ankmy2, RGD1561181, Prkd2, Txnip, Acsl4, Sumo3, Mif,
Dync1li2, Resf1, Chmp5, Rnaset2, Carhsp1, Dpp7, Gnb1, Fgf9, Sub1, Racgap1, Ppa1, Pacc1, Dnase1l3, Coxfa4l3, Pnpla2, Arrb2, Vps4a, Ncoa1, Tmem50a, Adsl, Rps8, Cma1, HIST1H4B, Grn, Cox7a2l,
Lsp1, Alas2, Ccng1, Uba2, Triobp, Psmd2, Slc39a8, Tspan3, Hmgn1, Lcp1, Nufip1, Kgd4, Nme2, Kel, Mpp1, Hspe1, Psmb3, Acaa2, Hprt1, Nap1l4, Fbxo9, Tmem134

Down-regulated or lower (303):
Lyz2, Ybx1, Coro1b, Marchf6, Sh2b1, Pgap6, Dock8, Pld2, LOC685548, Sit1, Dhrs1, Lcn2, Phf2, Mgat1, Myh9, Arf5, Hck, Tmpo, Trir, Ppp2r1b, Hspa5, Vipr1, Cdc42, Kmt2b, Bach1,
Ppm1f, Acta2, Ncoa3, Acbd3, Atp1a3, Nipsnap1, Ubqln1, Ahdc1, Foxa3, Dusp7, Serpini2, Slc38a2, Cdc25b, Kcna2, Sar1b, Lbr, Wtap, Smad5, Ucp2, Lmo4, Sert1, Rpl6, Dusp2, Col1a1, Abtb2,
Cyp1b1, Gclm, Ca2, Tardbp, Mgst1, Prelid1, Capn9, Cndp1, Dapk1, Lage3, Ccna2, Mag, Copb2, Adam10, Cd37, Slc4a1, Syk, Herpud1, Tmcc2, Phospho1, Suox, Actl6a, Ttyh3, Kifc1, Numb,
Pcsk7, Fcnb, Bloc1s2, Fth1, Pcbp1, Ndrg1, Tfrc, Khk, Ip6k1, Nudt21, Tp53, Rps11, Kmt5c, Ebf1, Mrps5, Hspa8, Pip5k1c, Dynll1, Slc16a1, Ppp4r3a, Adra2b, Nnt, Dnajc9, Trak2, Snw1,
Ywhah, Mbd3, Arhgap8, Pcmtd2, Ccni, Rps17, S100b, Cyb561a3, P4hb, Igfbp5, Ceacam1, Rmnd5a, Anapc5, Ivns1abp, Eef1e1, Ifit1, Furin, Rrm1, Mrfap1, Usp2, Ctss, Sptbn1, Cdr2, Lig4, Rbm39,
Npm1, Cdv3l1, Pklr, Bcas2, Vim, Tat, Usp38, Cd53, Spcs3, Kti12, Rai14, Psme1, Urah, Prf1, Capn15, Cnot8, Psma1, Cmpk2, Abtb1, Fam120a, Tacr1, Prpsap2, Glcci1, Inhbe, Fech,
Slc6a18, Atosb, Fermt3, Map2k5, Alox15, Adora1, Ostf1, Mob1a, Nptxr, Hp, Rgr, Incenp, Dstn, Hmga2, Morc3, Nfkb1, G6pd, Ccr5, Snrnp200, Guk1, Papss1, Emc6, Arhgdib, Rpl29, Cd48,
Hnrnpf, Sdcbp, Mmgt2, Tcp11l2, Rasa3, Lamtor2, Pgam1, Rrp7a, Top1, Cfl1, Pilrb2l2, Ppp1cb, Cyb5a, Pglyrp1, Ptpn7, Ugp2, Rack1, Gatad2b, Tnfsf12, Emc3, Stmp1, Cmtm7, Cert1, Clcn1, Mki67,
Pcyt1a, Stmn1, Gldc, Anxa1, Zfx, Copa, Hrk, Stradb, Vps51, Snrpel1, Dot1l, Btg2, Rgs19, Gda, Bst1, Dek, Atp1b3, Srgn, Ddx54, Mgat3, Emb, Hemgn, Chst10, Plac8, Cpeb4,
Inpp5d, Faap24, Katnbl1, Acp5, Adgre5, Ibsp, Orm1, Ppp1ca, Prdx2, Atp5mc2, Srsf11, Snx3, P2rx2, Pabir1, Fbxl5, Rpl10, Abhd14b, Gss, Sparc, Xpo7, Pcna, Rpl10a, Tnf, Jchain, Slk,
Smco4, Ghdc, Haus4, Hal, Arl5c, Hnrnpa1, Pnrc2, Smox, Git2, Rhog, Thada, Ncdn, Isca2, Ndufb10, Kcnt1, Calm2, Araf, Asic3, Atp5pb, Arf4, Cxxc5, Memo1, Rpl12, Rab27a, Vwf,
Thpol1, Tjap1, Gsta2, Tfg, Arhgef18, Ppp2ca, Adra1b, Pecr, S100a9, Fhl1, Gdi2, Hipk1, Pkd2, Mybl2, Akap12, Tpm4, LOC120102456, Ppp1cc, LOC366772, Septin5, Pkib, Tuba1b, Ssbp3, Baat, Akap4,
Dpp4, Polr2g, Slpi
